Organism: Homo sapiens
Source: Harmonizome dataset CMAP Signatures of Differentially Expressed Genes for Small Molecules
Set type: small molecule perturbation
Association: gene-small molecule associations by differential expression of gene following small molecule perturbation
Measurement: gene expression by microarray

Increased expression (94):
AIM2, AIRE, AP4E1, APOD, ATP9A, ATRNL1, BGN, BMP2, C22orf31, CACNA2D2, CCDC7, CFP, CLTCL1, CMKLR2, CNGB3, CNOT4, COL3A1, COMP, CTNS, CYP2A6, DCLK2, DRICH1, E2F5, EEF1D, EGOT,
EGR2, ERCC5, ESRRG, FBXO2, FCGR2C, FN1, GPR135, GREM1, GUK1, HEMK1, HEXA, HOXC4, IMPG1, ITPK1, JAK3, KIR2DL2, KMO, LCOR, LLPH, LMOD1, LRRFIP1, MAOB, MAPK8, MBNL3, MED22,
MFAP3L, MIR622, MOBP, MRPL52, MYH3, MYH7, N4BP2L1, OAZ3, P2RY1, PDCD2, PDE11A, PRM2, QTGAL, RARB, RASGRP2, RBM12B, RBM12B-AS1, RPL14, RPL5, RPLP2, RPS11, SERPINB3, SLC16A3, SLC16A6, SLC47A1,
SLCO1C1, SNTG1, SOX2, SOX21, SPRR2B, ST8SIA3, STK11, TBKBP1, TIMELESS, TMEM144, TNFRSF25, TNS1, TRPM1, TTLL3, UBE2I, USP22, VHL, ZBTB20, ZNF214

Decreased expression (99):
- NUPR1 (nuclear protein 1, transcriptional regulator)
- KLF13 (KLF transcription factor 13)
- CEP131 (centrosomal protein 131)
- PSMC3 (proteasome 26S subunit, ATPase 3)
- GAMT (guanidinoacetate N-methyltransferase)
- HNRNPA3P1 (heterogeneous nuclear ribonucleoprotein A3 pseudogene 1)
- POLR2F (RNA polymerase II, I and III subunit F)
- SYTL2 (synaptotagmin like 2)
- DHDDS (dehydrodolichyl diphosphate synthase subunit)
- EXOC5 (exocyst complex component 5)
- MXD3 (MAX dimerization protein 3)
- NFKBIL1 (NFKB inhibitor like 1)
- ZMAT5 (zinc finger matrin-type 5)
- ZNHIT1 (zinc finger HIT-type containing 1)
- SYNPO (synaptopodin)
- EMP3 (epithelial membrane protein 3 (MAM blood group))
- CLDN4 (claudin 4)
- DPM2 (dolichyl-phosphate mannosyltransferase subunit 2, regulatory)
- IFI6 (interferon alpha inducible protein 6)
- SLPI (secretory leukocyte peptidase inhibitor)
- BAK1 (BCL2 antagonist/killer 1)
- TRPM2 (transient receptor potential cation channel subfamily M member 2)
- BSG (basigin (Ok blood group))
- LSM7 (LSM7 homolog, U6 small nuclear RNA and mRNA degradation associated)
- MCRS1 (microspherule protein 1)
- ADAM15 (ADAM metallopeptidase domain 15)
- CWF19L1 (CWF19 like cell cycle control factor 1)
- HAGH (hydroxyacylglutathione hydrolase)
- CENPT (centromere protein T)
- GLT8D2 (glycosyltransferase 8 domain containing 2)
- POLA1 (DNA polymerase alpha 1, catalytic subunit)
- APOBEC3C (apolipoprotein B mRNA editing enzyme catalytic subunit 3C)
- ULBP2 (UL16 binding protein 2)
- ETNK2 (ethanolamine kinase 2)
- ABHD17B (abhydrolase domain containing 17B, depalmitoylase)
- DDA1 (DET1 and DDB1 associated 1)
- OPA3 (outer mitochondrial membrane lipid metabolism regulator OPA3)
- TRAPPC2L (trafficking protein particle complex subunit 2L)
- PARM1 (prostate androgen-regulated mucin-like protein 1)
- MBTPS2 (membrane bound transcription factor peptidase, site 2)
- PPM1G (protein phosphatase, Mg2+/Mn2+ dependent 1G)
- CHM (CHM Rab escort protein)
- SENP2 (SUMO specific peptidase 2)
- PTK7 (protein tyrosine kinase 7 (inactive))
- BACH2 (BACH transcriptional regulator 2)
- H2BC12L (H2B clustered histone 12 like)
- NUS1P3 (NUS1 pseudogene 3)
- ID1 (inhibitor of DNA binding 1)
- PGD (phosphogluconate dehydrogenase)
- MPDU1 (mannose-P-dolichol utilization defect 1)
- EIF2S3 (eukaryotic translation initiation factor 2 subunit gamma)
- MITF (melanocyte inducing transcription factor)
- BGLAP (bone gamma-carboxyglutamate protein)
- PAIP2B (poly(A) binding protein interacting protein 2B)
- UQCR10 (ubiquinol-cytochrome c reductase, complex III subunit X)
- GDAP1 (ganglioside induced differentiation associated protein 1)
- GMEB1 (glucocorticoid modulatory element binding protein 1)
- THRAP3 (thyroid hormone receptor associated protein 3)
- BEX4 (brain expressed X-linked 4)
- ADPRM (ADP-ribose/CDP-alcohol diphosphatase, manganese dependent)
- AXIN1 (axin 1)
- PDCD5 (programmed cell death 5)
- POLM (DNA polymerase mu)
- HP1BP3 (heterochromatin protein 1 binding protein 3)
- INF2 (inverted formin 2)
- PWAR5 (Prader Willi/Angelman region RNA 5)
- CORO1A (coronin 1A)
- ZNHIT2 (zinc finger HIT-type containing 2)
- SELENOT (selenoprotein T)
- GALK1 (galactokinase 1)
- ADCY6 (adenylate cyclase 6)
- USP18 (ubiquitin specific peptidase 18)
- CARHSP1 (calcium regulated heat stable protein 1)
- PLEKHO1 (pleckstrin homology domain containing O1)
- KDM5C (lysine demethylase 5C)
- MECR (mitochondrial trans-2-enoyl-CoA reductase)
- RNF146 (ring finger protein 146)
- GTF2I (general transcription factor IIi)
- PDE8B (phosphodiesterase 8B)
- IPO8 (importin 8)
- TSPAN1 (tetraspanin 1)
- TAF12 (TATA-box binding protein associated factor 12)
- FCGRT (Fc gamma receptor and transporter)
- MT1HL1 (metallothionein 1H like 1)
- ATG16L1 (autophagy related 16 like 1)
- CCDC106 (coiled-coil domain containing 106)
- LY6E (lymphocyte antigen 6 family member E)
- IMP3 (IMP U3 small nucleolar ribonucleoprotein 3)
- NEDD8 (NEDD8 ubiquitin like modifier)
- IFI30 (IFI30 lysosomal thiol reductase)
- DDIT3 (DNA damage inducible transcript 3)
- AKIP1 (A-kinase interacting protein 1)
- STK16 (serine/threonine kinase 16)
- PDK4 (pyruvate dehydrogenase kinase 4)
- RPL11 (ribosomal protein L11)
- USP5 (ubiquitin specific peptidase 5)
- PSMD3 (proteasome 26S subunit, non-ATPase 3)
- FKBP5 (FKBP prolyl isomerase 5)
- XPNPEP3 (X-prolyl aminopeptidase 3)

Gene list: amikacin-6715
